Organism: Homo sapiens
Source: Enrichr library LINCS L1000 Chem Pert
Set type: genes differentially expressed after treatment with a drug or compound
Resource: https://clue.io/

Up-regulated or higher (143):
- BCL6 (BCL6 transcription repressor)
- P4HTM (prolyl 4-hydroxylase, transmembrane)
- PRNP (prion protein (Kanno blood group))
- DPM2 (dolichyl-phosphate mannosyltransferase subunit 2, regulatory)
- OXSR1 (oxidative stress responsive kinase 1)
- BRCC3 (BRCA1/BRCA2-containing complex subunit 3)
- RTCB (RNA 2',3'-cyclic phosphate and 5'-OH ligase)
- WASHC5 (WASH complex subunit 5)
- TRAM2 (translocation associated membrane protein 2)
- UBTD1 (ubiquitin domain containing 1)
- ARHGAP28 (Rho GTPase activating protein 28)
- OSGIN1 (oxidative stress induced growth inhibitor 1)
- SUV39H1 (SUV39H1 histone lysine methyltransferase)
- ADCYAP1 (adenylate cyclase activating polypeptide 1)
- PPA1 (inorganic pyrophosphatase 1)
- H2AX (H2A.X variant histone)
- ZNF83 (zinc finger protein 83)
- WASHC3 (WASH complex subunit 3)
- ARL6IP4 (ARF like GTPase 6 interacting protein 4)
- FUT4 (fucosyltransferase 4)
- GLUD1 (glutamate dehydrogenase 1)
- CRHR1 (corticotropin releasing hormone receptor 1)
- IL16 (interleukin 16)
- UTP14A (UTP14A small subunit processome component)
- GEMIN4 (gem nuclear organelle associated protein 4)
- HTT (huntingtin)
- ITGA5 (integrin subunit alpha 5)
- KCNS3 (potassium voltage-gated channel modifier subfamily S member 3)
- TFPI (tissue factor pathway inhibitor)
- PPP2R3B (protein phosphatase 2 regulatory subunit B''beta)
- FXYD3 (FXYD domain containing ion transport regulator 3)
- HNRNPA3 (heterogeneous nuclear ribonucleoprotein A3)
- DMD (dystrophin)
- NRXN3 (neurexin 3)
- KIF5C (kinesin family member 5C)
- MARS1 (methionyl-tRNA synthetase 1)
- ANGPTL2 (angiopoietin like 2)
- CPS1-IT1 (CPS1 intronic transcript 1)
- AMDHD2 (amidohydrolase domain containing 2)
- ROBO3 (roundabout guidance receptor 3)
- GNAS (GNAS complex locus)
- MBNL1 (muscleblind like splicing regulator 1)
- MAOB (monoamine oxidase B)
- APOC1 (apolipoprotein C1)
- TMEM63A (transmembrane protein 63A)
- OTOF (otoferlin)
- PKP3 (plakophilin 3)
- ESS2 (ess-2 spliceosome associated protein)
- FGF6 (fibroblast growth factor 6)
- ARPC4 (actin related protein 2/3 complex subunit 4)
- CCDC6 (coiled-coil domain containing 6)
- CEP104 (centrosomal protein 104)
- ZNF492 (zinc finger protein 492)
- GNA15 (G protein subunit alpha 15)
- ATP5F1D (ATP synthase F1 subunit delta)
- AP2S1 (adaptor related protein complex 2 subunit sigma 1)
- CA4 (carbonic anhydrase 4)
- EED (embryonic ectoderm development)
- FAM234B (family with sequence similarity 234 member B)
- CYP46A1 (cytochrome P450 family 46 subfamily A member 1)
- ATP2B1 (ATPase plasma membrane Ca2+ transporting 1)
- H4C5 (H4 clustered histone 5)
- FCGR2A (Fc gamma receptor IIa)
- UBE2C (ubiquitin conjugating enzyme E2 C)
- CD44 (CD44 molecule (IN blood group))
- CCND2 (cyclin D2)
- DDX28 (DEAD-box helicase 28)
- ABCF1 (ATP binding cassette subfamily F member 1)
- ARG2 (arginase 2)
- ZNF839 (zinc finger protein 839)
- RBMS1 (RNA binding motif single stranded interacting protein 1)
- DCN (decorin)
- SGF29 (SAGA complex associated factor 29)
- HINT1 (histidine triad nucleotide binding protein 1)
- COL5A3 (collagen type V alpha 3 chain)
- MAP2K5 (mitogen-activated protein kinase kinase 5)
- BDH2 (3-hydroxybutyrate dehydrogenase 2)
- ARID1A (AT-rich interaction domain 1A)
- KCNK1 (potassium two pore domain channel subfamily K member 1)
- RAD50 (RAD50 double strand break repair protein)
- FKBP15 (FKBP prolyl isomerase family member 15)
- SERPINA6 (serpin family A member 6)
- ANXA4 (annexin A4)
- SLC35A1 (solute carrier family 35 member A1)
- NR4A2 (nuclear receptor subfamily 4 group A member 2)
- GFRA2 (GDNF family receptor alpha 2)
- LSM14A (LSM14A mRNA processing body assembly factor)
- DDX18 (DEAD-box helicase 18)
- AURKA (aurora kinase A)
- ITGA2B (integrin subunit alpha 2b)
- ITGA6 (integrin subunit alpha 6)
- ATP2B2 (ATPase plasma membrane Ca2+ transporting 2)
- ERAP1 (endoplasmic reticulum aminopeptidase 1)
- PAK1 (p21 (RAC1) activated kinase 1)
- CYLD (CYLD lysine 63 deubiquitinase)
- CDH15 (cadherin 15)
- DNAAF2 (dynein axonemal assembly factor 2)
- ATG4B (autophagy related 4B cysteine peptidase)
- ITCH (itchy E3 ubiquitin protein ligase)
- ELAC2 (elaC ribonuclease Z 2)
- PTMA (prothymosin alpha)
- ADGRA2 (adhesion G protein-coupled receptor A2)
- APOO (apolipoprotein O)
- PWP1 (PWP1 homolog, endonuclein)
- VWA7 (von Willebrand factor A domain containing 7)
- AKR1B1 (aldo-keto reductase family 1 member B)
- KLHL26 (kelch like family member 26)
- COL1A1 (collagen type I alpha 1 chain)
- HDAC6 (histone deacetylase 6)
- MLNR (motilin receptor)
- CTBP1 (C-terminal binding protein 1)
- CELP (carboxyl ester lipase pseudogene)
- FOSL2 (FOS like 2, AP-1 transcription factor subunit)
- CRKL (CRK like proto-oncogene, adaptor protein)
- CMC2 (C-X9-C motif containing 2)
- CFH (complement factor H)
- CASP10 (caspase 10)
- HTR2C (5-hydroxytryptamine receptor 2C)
- PTGES (prostaglandin E synthase)
- CROCCP2 (CROCC pseudogene 2)
- BAHCC1 (BAH domain and coiled-coil containing 1)
- LOX (lysyl oxidase)
- EGF (epidermal growth factor)
- HNRNPAB (heterogeneous nuclear ribonucleoprotein A/B)
- DCTD (dCMP deaminase)
- FOXO1 (forkhead box O1)
- ABCA5 (ATP binding cassette subfamily A member 5)
- CTTN (cortactin)
- CSTF2T (cleavage stimulation factor subunit 2 tau variant)
- FOLH1 (folate hydrolase 1)
- CTIF (cap binding complex dependent translation initiation factor)
- RB1 (RB transcriptional corepressor 1)
- NUSAP1 (nucleolar and spindle associated protein 1)
- APOE (apolipoprotein E)
- DGKG (diacylglycerol kinase gamma)
- CHRNB1 (cholinergic receptor nicotinic beta 1 subunit)
- ERBB3 (erb-b2 receptor tyrosine kinase 3)
- B3GALNT1 (beta-1,3-N-acetylgalactosaminyltransferase 1 (Globoside blood group))
- NUDT21 (nudix hydrolase 21)
- CHRM3 (cholinergic receptor muscarinic 3)
- GRWD1 (glutamate rich WD repeat containing 1)
- ATPAF2 (ATP synthase mitochondrial F1 complex assembly factor 2)
- ADK (adenosine kinase)

Down-regulated or lower (256):
ANGEL2, BGN, NPY4R, DSP, CCL8, COL19A1, ELK4, DNAJC22, B4GALT7, PYCR3, CLEC4A, MYO15B, NUS1P3, ENPP1, AFM, CYP2E1, CADM4, CEACAM6, KDSR, PRR5, CHL1, DECR2, IGFBP1, CCHCR1, CD7,
ATXN7L1, COPZ2, BCAT2, CDC14B, RETREG2, GYPA, ID4, ILF2, IL27RA, TENT4A, CAMK2B, CDH6, ACKR1, DCC, COX8A, CALU, EYA2, CEBPD, MYO15A, CTSS, SDHAF3, SUGCT, NAV2, NT5DC2, CHRDL1,
FN1, ANAPC5, TMED10, HLTF, SNCA, CNTNAP1, GALNT10, CBLL1, AKT1, GCLC, CCL5, PLS1, EHMT1, EMC8, TRIM2, DRD1, FAIM, BUB1, CYP2W1, CYP2A7P1, DSG2, GFI1, AP1M2, CHD3, ELAVL1,
CSPG4, APIP, B3GALT1, MYO10, EML3, HBB, DST, CDH4, AVIL, CLEC7A, ARHGAP22, TP53BP1, GJB3, BCLAF1, PTGES, CLN3, HSD17B12, DCAF6, MAN2B1, APMAP, CASC3, NUP133, CEBPB, CRKL, H2BC8,
ARHGAP11A, CDC25A, GSTZ1, ABCC3, ADH5, ASF1A, CALHM2, DOK4, DDX3X, ARFGAP1, PPP1R14B, EIF3M, FLAD1, DBP, TCAF1, CSNK2A1, GZMK, SPAG7, IL1A, CYP4B1, CHIC2, COCH, COPS8, COPB2, DIO3,
RBM12B, CD164, PMM2, FASTKD2, COX5A, EIF5A, CBFA2T2, GART, ACO2, PECR, MAPKAPK2, CD86, DICER1, KIT, GRID2, TCP11L1, PPIA, LYRM1, HSPA1A, ZDHHC6, FOXJ1, DOCK6, HEBP1, ADO, HDLBP,
CEP43, ABCB6, THAP11, FAM135A, ARPP19, CEP97, TXLNA, DLK2, MAGI1, CD24, ALDH3B1, FAT2, CCKAR, TMEM258, GGA1, RADX, CDC14A, CALR, STIMATE, IFT122, DEFB1, CR2, GAPDH, HESX1, PRKCI,
OXSM, NOTCH1, HLA-DRA, SKIC2, VCL, BNC2, DYNC2LI1, SLC75A1, RRP8, CDKN2D, LINC03124, GET1, CRISP1, CYLD, IL6, CHST5, ABHD6, COPS7B, KNL1, ATRX, ASAP3, AKAP10, GABRR2, CLXN, BLOC1S1,
CPSF1, UTP25, FUBP1, MCOLN1, APBA3, AKT3, MPC1, NOSIP, PAK6, DIAPH2-AS1, ARHGAP33, CCL18, SKIC8, DIDO1, GJA4, ALG6, CEP135, DAB2, ABCE1, ATP5PD, DCK, FIS1, DNAH6, CASQ2, RECK,
CREB1, AKAP1, CALM3, CENPC, CALM1, CRBN, CLDN18, CD28, TMEM230, SNHG20, STXBP2, FOXO4, JMJD7, DKC1, POLG2, ATP7A, SPINK2, ELAVL4, CANT1, EPB41L2, RSU1, AP3D1, EMP1, ALPK3, GRN,
DOCK9, GNB5, ASRGL1, CHRNA4, CCDC25, RERGL

Set: CPC001 HA1E 24H-sarmentogenin-10.0
